Organism: Homo sapiens
Source: Harmonizome dataset LINCS L1000 CMAP Signatures of Differentially Expressed Genes for Small Molecules
Set type: small molecule perturbation
Association: gene-small molecule associations by differential expression of gene following small molecule perturbation
Measurement: gene expression by L1000 assay

Increased expression (36):
- ANXA4 (annexin A4)
- SPARCL1 (SPARC like 1)
- VTCN1 (V-set domain containing T cell activation inhibitor 1)
- S100A9 (S100 calcium binding protein A9)
- DKK3 (dickkopf Wnt signaling pathway inhibitor 3)
- FAS (Fas cell surface death receptor)
- C3 (complement C3)
- GPX3 (glutathione peroxidase 3)
- CCND2 (cyclin D2)
- FN1 (fibronectin 1)
- DCN (decorin)
- 1060P11.3
- ACKR3 (atypical chemokine receptor 3)
- TXNIP (thioredoxin interacting protein)
- CHI3L1 (chitinase 3 like 1)
- SGK1 (serum/glucocorticoid regulated kinase 1)
- ANOS1 (anosmin 1)
- F13A1 (coagulation factor XIII A chain)
- EFEMP1 (EGF-like fibulin extracellular matrix protein 1)
- ATF3 (activating transcription factor 3)
- GSTM3 (glutathione S-transferase mu 3)
- IER3 (immediate early response 3)
- RARRES2 (retinoic acid receptor responder 2)
- AEBP1 (AE binding protein 1)
- CA2 (carbonic anhydrase 2)
- FOS (Fos proto-oncogene, AP-1 transcription factor subunit)
- MAOA (monoamine oxidase A)
- MAOB (monoamine oxidase B)
- EGR1 (early growth response 1)
- FAM171A1 (family with sequence similarity 171 member A1)
- S100A8 (S100 calcium binding protein A8)
- MMP9 (matrix metallopeptidase 9)
- CDH11 (cadherin 11)
- ADD3 (adducin 3)
- SOD2 (superoxide dismutase 2)
- MGST3 (microsomal glutathione S-transferase 3)

Decreased expression (29):
- PFKP (phosphofructokinase, platelet)
- CDC25B (cell division cycle 25B)
- TRIM33 (tripartite motif containing 33)
- GPRC5A (G protein-coupled receptor class C group 5 member A)
- TIMM9 (translocase of inner mitochondrial membrane 9)
- MGLL (monoglyceride lipase)
- CLTA (clathrin light chain A)
- JMJD6 (jumonji domain containing 6, arginine demethylase and lysine hydroxylase)
- ARHGEF2 (Rho/Rac guanine nucleotide exchange factor 2)
- SUV39H1 (SUV39H1 histone lysine methyltransferase)
- TCTA (T cell leukemia translocation altered)
- TLCD3A (TLC domain containing 3A)
- KEAP1 (kelch like ECH associated protein 1)
- RPS11 (ribosomal protein S11)
- TGFBR3 (transforming growth factor beta receptor 3)
- RRS1 (regulator of ribosome synthesis 1)
- CCNF (cyclin F)
- DNAJB1 (DnaJ heat shock protein family (Hsp40) member B1)
- CDC6 (cell division cycle 6)
- STX1A (syntaxin 1A)
- EMX2 (empty spiracles homeobox 2)
- CYP1B1 (cytochrome P450 family 1 subfamily B member 1)
- BASP1 (brain abundant membrane attached signal protein 1)
- CBR3 (carbonyl reductase 3)
- NUP62 (nucleoporin 62)
- TNFAIP2 (TNF alpha induced protein 2)
- EXOSC4 (exosome component 4)
- CRK (CRK proto-oncogene, adaptor protein)
- NFIB (nuclear factor I B)

Set: BRD-K83670234_-666_A375_6.0_h_10.0_um
